# ARL2

Organism: Homo sapiens
Source: CM4AI KOLF21J CRISPRi Gene Perturbation Atlas, Harmonizome

Up-regulated genes (251):
FBLN7, SFRP5, CLVS2, C6orf118, SPX, BRK1, NACA, GPRASP3, TSPAN19, EIF3K, ZNF705D, NOTUM, CELF6, LCN10, PRDM1, LSM7, CFAP126, TFF3, H4C12, CD36, OASL, FOXA1, ZC3H18, LILRB3, ASPG,
TESPA1, GYS2, ATP6V0A2, TAS2R43, GJD4, CCR3, MYO1G, FCRL5, P2RY8, ETV7, ANP32B, AHSG, IL11, TAFA3, SCRT2, MAMDC4, NEU4, RPL39L, ASMT, PLA2G10, CHRNA2, SRP14, CHRFAM7A, SLC6A1, GGACT,
NELFA, LYST, PRB2, CLEC5A, ADGRG3, WNK4, ENDOU, RABGAP1, SLC28A1, MS4A4E, SRGAP3, INSM1, TCAP, TMPRSS2, LURAP1L, RLN1, AGTR1, RAD9B, MAP7D1, CIMIP2C, ESS2, BRINP2, PTGES2, ZNF285, PAG1,
TRAPPC14, ATP5MC3, DRICH1, SPATS1, MYL3, ACTA2, PIERCE2, TRPM5, GC, POU2F2, BORCS6, EBI3, CLUL1, CCIN, PODNL1, RPS15, B3GNT8, GOLGA8R, ALPK2, TACR2, HORMAD2, KANSL3, TULP2, LY6S, ASB2,
OARD1, FOXA2, SULT1B1, FAM181A, MIF, CCDC15, NAA11, CRB2, EQTN, TMEM184A, DUSP28, SLC47A2, IRAG2, GAGE10, HSPA13, ACSM4, AMER2, ZNF581, PTH, TMOD4, ZNRF3, CDK15, TREML2, IL1R1, LCAT,
GPER1, GPR179, RAB34, MAEL, ASCL3, FAM161B, SPACA3, UBE2G1, VWA3B, DNAAF19, BTNL2, MT1X, GRIN3A, PPP1R14C, CSF1R, GPBAR1, SPEF2, EMX2, PRSS53, TMC2, TYRP1, PTPN7, MKRN2, AKAIN1, KLK15,
TM4SF1, LIG1, GNPDA2, PYDC1, SGCZ, HIGD1B, HNF4A, AKAP3, TBX4, TNNI3K, LAMB4, IFIT2, SLC49A3, MAGEB17, TBCA, F10, MTCH1, CDR2L, ST6GALNAC1, ELMO1, KCNH3, HTR6, SPNS2, HMX2, BIRC3,
LRRC28, RPF1, C6orf58, KCNF1, MACROH2A2, ODF4, PTGER3, KLK4, BPGM, RPE, ACSL5, CPT2, CARD9, RPS10, LKAAEAR1, AWAT1, CD8B, ODF1, TRPC5OS, CCL25, DRC9, SYT5, HSPB6, LINC02798, CEACAM19,
DND1, FTH1, OR4D9, CIROZ, DKK2, CASQ1, SAMD15, IRX4, GADL1, RIBC1, CXCL14, THTPA, CHCT1, HLA-G, SGMS2, GOLGA6L4, GCOM1, FBXO2, CFAP65, KCNH6, TSPAN17, INHA, TICAM2, MAGEA4, TUBB,
NECTIN4, HAVCR2, FAM216B, SCNN1B, MAOB, ADORA1, ELOVL3, ELOF1, TDRD9, B3GNT3, HLA-A, LMOD2, OSCAR, PCDHGB7, ZNF723, CRYGB, FGL1, TMEM238L, KIF13A, RPS27L, ESRRA, ARHGDIB, ACAN, THBD, MACC1,
LRRC24
